Organism: Homo sapiens
Source: Harmonizome dataset Carcinogenome Chemical Perturbation Carcinogenicity Signatures
Set type: small molecule perturbation
Association: gene-small molecule perturbation associations by differential expression of gene following small molecule perturbation
Measurement: gene expression by L1000 assay

Increased expression (65):
COMP, ABCC5, ABHD6, METRN, TENT4A, TIMM17B, DNMT1, ST6GALNAC2, THAP7, NOSIP, MED15, SPINT1, EML3, CNRIP1, CAPN1, TPD52L2, SECTM1, SLC25A1, EGF, COPS7A, ARHGAP9, SPECC1L, TGFB3, PIK3CA, IER5,
IL4R, SCAMP5, PI4KA, NOTCH1, POLM, TRIB1, ULK1, OTUB1, CPSF4, IFI35, APEX2, ABCB6, CHKB, KRI1, DGCR6L, MCOLN1, PRODH, CDK5, PPFIA3, TRMT2A, SNAP29, ACP5, IRF7, ASPN, TMEM265,
BRD9, MAPKAPK5, LAP3, KIAA1614, SMUG1, IDO1, TPRA1, PDE9A, GTPBP2, MUC1, FUT1, SLC50A1, SMIM40, PLXNB2, GARRE1

Decreased expression (74):
OXA1L, THAP11, HACD3, KDM3A, CARMIL1, PLSCR3, SPAG7, KRT14, CRTAP, MLLT11, LDHD, ANXA2, RPS5, FER, TCERG1, NSDHL, TM9SF2, CDK6, UQCR10, EZH2, CCNG1, NLRP4, PYGL, NUP88, ATP1B1,
TGFBR2, TIMP1, CCNA2, ELAVL1, NCK2, SF3B5, EML4, SDHB, SLC25A46, TDP1, PCBD1, MELTF, PAFAH1B3, TAB2, HDGFL3, ERO1A, ECD, CD320, DYNLT3, ZMYND11, TARBP1, CD81, UBR7, RANBP2, LMAN1,
RSU1, NUS1, DNAJC10, CBFB, CASC3, IARS2, CHPT1, GNAS, CUL4B, RPL3L, MLEC, ALG9, SLC35F2, GDI2, HOXB9, PSMG1, CLIP4, CCKBR, SYPL1, IFNA13, CCDC85C, EPRS1, STMN1, NNT

Set: CRCGN015_MCF10A.TP53.M_24H:C02
tryptamine 33.33 um perturbation at 24 h in MCF10A.TP53.M (Carcinogenome)
